Lapatinib ditosylate_A-427
Homo sapiens, Harmonizome dataset Tahoe Therapeutics Tahoe 100M Perturbation Atlas

Lapatinib ditosylate perturbation in A-427 cell line (Tahoe Therapeutics)

Set type: drug perturbation
Association: gene-drug perturbation associations by differential expression of gene following drug perturbation
Measurement: gene expression by RNA-seq

Increased expression (100):
- SEMA3A (semaphorin 3A)
- GAPDH (glyceraldehyde-3-phosphate dehydrogenase)
- AREG (amphiregulin)
- TPT1 (tumor protein, translationally-controlled 1)
- RPS12 (ribosomal protein S12)
- SCD (stearoyl-CoA desaturase)
- HMGA2 (high mobility group AT-hook 2)
- CUBN (cubilin)
- RPS3 (ribosomal protein S3)
- SEMA3C (semaphorin 3C)
- RPL37A (ribosomal protein L37a)
- RPS8 (ribosomal protein S8)
- RPL26 (ribosomal protein L26)
- PCDH7 (protocadherin 7)
- RPS27A (ribosomal protein S27a)
- MARCHF4 (membrane associated ring-CH-type finger 4)
- PITPNC1 (phosphatidylinositol transfer protein cytoplasmic 1)
- HSPA8 (heat shock protein family A (Hsp70) member 8)
- RAB7A (RAB7A, member RAS oncogene family)
- EHBP1 (EH domain binding protein 1)
- INTS6 (integrator complex subunit 6)
- EGR1 (early growth response 1)
- ACTG1 (actin gamma 1)
- RPL35A (ribosomal protein L35a)
- MYL12A (myosin light chain 12A)
- ASPH (aspartate beta-hydroxylase)
- RPL13A (ribosomal protein L13a)
- PRDX1 (peroxiredoxin 1)
- RPS29 (ribosomal protein S29)
- CMIP (c-Maf inducing protein)
- RPS23 (ribosomal protein S23)
- RPS13 (ribosomal protein S13)
- DPYD (dihydropyrimidine dehydrogenase)
- ADIPOR2 (adiponectin receptor 2)
- DCBLD2 (discoidin, CUB and LCCL domain containing 2)
- RPL23 (ribosomal protein L23)
- RPL37 (ribosomal protein L37)
- PDE4D (phosphodiesterase 4D)
- RPS2 (ribosomal protein S2)
- EEF1G (eukaryotic translation elongation factor 1 gamma)
- MYL6 (myosin light chain 6)
- ANKS1B (ankyrin repeat and sterile alpha motif domain containing 1B)
- TM4SF1 (transmembrane 4 L six family member 1)
- TPM3 (tropomyosin 3)
- STARD4 (StAR related lipid transfer domain containing 4)
- HIVEP2 (HIVEP zinc finger 2)
- HMGA1 (high mobility group AT-hook 1)
- RACK1 (receptor for activated C kinase 1)
- P4HB (prolyl 4-hydroxylase subunit beta)
- LRRC23 (leucine rich repeat containing 23)
- ATP11A (ATPase phospholipid transporting 11A)
- RPL9 (ribosomal protein L9)
- MACF1 (microtubule actin crosslinking factor 1)
- FGFR1 (fibroblast growth factor receptor 1)
- DOCK1 (dedicator of cytokinesis 1)
- OLR1 (oxidized low density lipoprotein receptor 1)
- GANAB (glucosidase II alpha subunit)
- KCNQ5 (potassium voltage-gated channel subfamily Q member 5)
- RPL11 (ribosomal protein L11)
- SERPINB2 (serpin family B member 2)
- PDCD6 (programmed cell death 6)
- TFPI (tissue factor pathway inhibitor)
- RPL38 (ribosomal protein L38)
- MSRB3 (methionine sulfoxide reductase B3)
- RPS7 (ribosomal protein S7)
- RPL5 (ribosomal protein L5)
- DENND5A (DENN domain containing 5A)
- RPL6 (ribosomal protein L6)
- RABGAP1L (RAB GTPase activating protein 1 like)
- RPS25 (ribosomal protein S25)
- CALR (calreticulin)
- PRKCE (protein kinase C epsilon)
- RPLP2 (ribosomal protein lateral stalk subunit P2)
- ANK2 (ankyrin 2)
- RPS27 (ribosomal protein S27)
- ZSWIM6 (zinc finger SWIM-type containing 6)
- RPS10 (ribosomal protein S10)
- PCDH9 (protocadherin 9)
- DDX5 (DEAD-box helicase 5)
- INTS4 (integrator complex subunit 4)
- SETX (senataxin)
- TRMT112 (tRNA methyltransferase activator subunit 11-2)
- ERC1 (ELKS/RAB6-interacting/CAST family member 1)
- RIMS2 (regulating synaptic membrane exocytosis 2)
- RPL36A (ribosomal protein L36a)
- CCN2 (cellular communication network factor 2)
- PDGFC (platelet derived growth factor C)
- NEGR1 (neuronal growth regulator 1)
- RPL36 (ribosomal protein L36)
- EXOC4 (exocyst complex component 4)
- MCL1 (MCL1 apoptosis regulator, BCL2 family member)
- ASXL2 (ASXL transcriptional regulator 2)
- NRXN3 (neurexin 3)
- LPP (LIM domain containing preferred translocation partner in lipoma)
- GNB1 (G protein subunit beta 1)
- NACA (nascent polypeptide associated complex subunit alpha)
- SMURF2 (SMAD specific E3 ubiquitin protein ligase 2)
- LRRTM4 (leucine rich repeat transmembrane neuronal 4)
- MUSK (muscle associated receptor tyrosine kinase)
- HSPE1 (heat shock protein family E (Hsp10) member 1)

Decreased expression (100):
- XPO1 (exportin 1)
- BIRC6 (baculoviral IAP repeat containing 6)
- PTMA (prothymosin alpha)
- MDM2 (MDM2 proto-oncogene)
- NLGN1 (neuroligin 1)
- TMSB10 (thymosin beta 10)
- TOP2A (DNA topoisomerase II alpha)
- HSP90AA1 (heat shock protein 90 alpha family class A member 1)
- NUCKS1 (nuclear casein kinase and cyclin dependent kinase substrate 1)
- CXADR (CXADR cell adhesion molecule)
- DKK1 (dickkopf Wnt signaling pathway inhibitor 1)
- EGLN1 (egl-9 family hypoxia inducible factor 1)
- PABPC1 (poly(A) binding protein cytoplasmic 1)
- HSPD1 (heat shock protein family D (Hsp60) member 1)
- SLC2A3 (solute carrier family 2 member 3)
- CCNL1 (cyclin L1)
- H1-0 (H1.0 linker histone)
- NPM1 (nucleophosmin 1)
- ADGRG6 (adhesion G protein-coupled receptor G6)
- GARS1 (glycyl-tRNA synthetase 1)
- MGAT4C (MGAT4 family member C)
- NEK7 (NIMA related kinase 7)
- ECT2 (epithelial cell transforming 2)
- PTMS (parathymosin)
- CPOX (coproporphyrinogen oxidase)
- CCT4 (chaperonin containing TCP1 subunit 4)
- ALDH1A1 (aldehyde dehydrogenase 1 family member A1)
- ZNF292 (zinc finger protein 292)
- PUM2 (pumilio RNA binding family member 2)
- LMO7 (LIM domain 7)
- OXR1 (oxidation resistance 1)
- KDM3A (lysine demethylase 3A)
- CARD16 (caspase recruitment domain family member 16)
- USP34 (ubiquitin specific peptidase 34)
- TNPO1 (transportin 1)
- TMEM123 (transmembrane protein 123)
- KLHL24 (kelch like family member 24)
- PRKDC (protein kinase, DNA-activated, catalytic subunit)
- CBX3 (chromobox 3)
- TENM3 (teneurin transmembrane protein 3)
- KIF5B (kinesin family member 5B)
- FXR1 (FMR1 autosomal homolog 1)
- RPLP1 (ribosomal protein lateral stalk subunit P1)
- TXNRD1 (thioredoxin reductase 1)
- PTGES3 (prostaglandin E synthase 3)
- YBX3 (Y-box binding protein 3)
- SMCHD1 (structural maintenance of chromosomes flexible hinge domain containing 1)
- NF1 (neurofibromin 1)
- HSP90AB1 (heat shock protein 90 alpha family class B member 1)
- EIF2AK1 (eukaryotic translation initiation factor 2 alpha kinase 1)
- FTL (ferritin light chain)
- PCBP2 (poly(rC) binding protein 2)
- HSP90B1 (heat shock protein 90 beta family member 1)
- SETD5 (SET domain containing 5)
- THOC2 (THO complex subunit 2)
- MATR3 (matrin 3)
- TAF1D (TATA-box binding protein associated factor, RNA polymerase I subunit D)
- MED13L (mediator complex subunit 13L)
- SMC4 (structural maintenance of chromosomes 4)
- VDAC1 (voltage dependent anion channel 1)
- WDR43 (WD repeat domain 43)
- ZMYM2 (zinc finger MYM-type containing 2)
- YWHAZ (tyrosine 3-monooxygenase/tryptophan 5-monooxygenase activation protein zeta)
- RBPJ (recombination signal binding protein for immunoglobulin kappa J region)
- RB1CC1 (RB1 inducible coiled-coil 1)
- SLC25A36 (solute carrier family 25 member 36)
- UBA6 (ubiquitin like modifier activating enzyme 6)
- IFIH1 (interferon induced with helicase C domain 1)
- EIF4G1 (eukaryotic translation initiation factor 4 gamma 1)
- MIS18BP1 (MIS18 binding protein 1)
- RBM39 (RNA binding motif protein 39)
- RBM25 (RNA binding motif protein 25)
- SLC38A1 (solute carrier family 38 member 1)
- OGA (O-GlcNAcase)
- U2SURP (U2 snRNP associated SURP domain containing)
- KMT2E (lysine methyltransferase 2E (inactive))
- ERRFI1 (ERBB receptor feedback inhibitor 1)
- CENPF (centromere protein F)
- GOLGA4 (golgin A4)
- BRWD1 (bromodomain and WD repeat domain containing 1)
- NKTR (natural killer cell triggering receptor)
- CKAP5 (cytoskeleton associated protein 5)
- SLC38A2 (solute carrier family 38 member 2)
- ROBO2 (roundabout guidance receptor 2)
- NPEPPS (aminopeptidase puromycin sensitive)
- TAX1BP1 (Tax1 binding protein 1)
- CCT6A (chaperonin containing TCP1 subunit 6A)
- EIF4A2 (eukaryotic translation initiation factor 4A2)
- ZNF207 (zinc finger protein 207)
- SF3B2 (splicing factor 3b subunit 2)
- PCNP (PEST proteolytic signal containing nuclear protein)
- RBM27 (RNA binding motif protein 27)
- PPP2R2A (protein phosphatase 2 regulatory subunit Balpha)
- CEP192 (centrosomal protein 192)
- AXIN2 (axin 2)
- VAPA (VAMP associated protein A)
- HELZ (helicase with zinc finger)
- MAP3K2 (mitogen-activated protein kinase kinase kinase 2)
- HLTF (helicase like transcription factor)
- PTBP3 (polypyrimidine tract binding protein 3)
